# Demeclocycline_SNU-423

Organism: Homo sapiens
Source: Harmonizome dataset Tahoe Therapeutics Tahoe 100M Perturbation Atlas
Set type: drug perturbation
Association: gene-drug perturbation associations by differential expression of gene following drug perturbation
Measurement: gene expression by RNA-seq

Demeclocycline perturbation in SNU-423 cell line (Tahoe Therapeutics)

Increased expression (100):
- TPT1 (tumor protein, translationally-controlled 1)
- PLOD2 (procollagen-lysine,2-oxoglutarate 5-dioxygenase 2)
- HSP90AB1 (heat shock protein 90 alpha family class B member 1)
- GBE1 (1,4-alpha-glucan branching enzyme 1)
- NAP1L1 (nucleosome assembly protein 1 like 1)
- AKAP12 (A-kinase anchoring protein 12)
- ADM (adrenomedullin)
- HSP90B1 (heat shock protein 90 beta family member 1)
- HDAC9 (histone deacetylase 9)
- OGA (O-GlcNAcase)
- AHNAK (AHNAK nucleoprotein)
- P4HA1 (prolyl 4-hydroxylase subunit alpha 1)
- VCAN (versican)
- HIVEP2 (HIVEP zinc finger 2)
- NPM1 (nucleophosmin 1)
- STC1 (stanniocalcin 1)
- SOD2 (superoxide dismutase 2)
- GLIS3 (GLIS family zinc finger 3)
- CANX (calnexin)
- KCNMA1 (potassium calcium-activated channel subfamily M alpha 1)
- ZBTB38 (zinc finger and BTB domain containing 38)
- LAMC1 (laminin subunit gamma 1)
- HMGA2 (high mobility group AT-hook 2)
- EEF2 (eukaryotic translation elongation factor 2)
- LDHA (lactate dehydrogenase A)
- KYNU (kynureninase)
- ITGA2 (integrin subunit alpha 2)
- SFTPA2 (surfactant protein A2)
- SMYD3 (SET and MYND domain containing 3)
- ELL2 (elongation factor for RNA polymerase II 2)
- SPTBN1 (spectrin beta, non-erythrocytic 1)
- BNIP3 (BCL2 interacting protein 3)
- MACF1 (microtubule actin crosslinking factor 1)
- APLP2 (amyloid beta precursor like protein 2)
- USP9X (ubiquitin specific peptidase 9 X-linked)
- HLA-E (major histocompatibility complex, class I, E)
- EEF1A1 (eukaryotic translation elongation factor 1 alpha 1)
- IGFN1 (immunoglobulin like and fibronectin type III domain containing 1)
- ARHGAP5 (Rho GTPase activating protein 5)
- BACE2 (beta-secretase 2)
- PHF3 (PHD finger protein 3)
- OSBPL8 (oxysterol binding protein like 8)
- PRRC2C (proline rich coiled-coil 2C)
- SERINC1 (serine incorporator 1)
- CCDC47 (coiled-coil domain containing 47)
- GPC6 (glypican 6)
- COL6A3 (collagen type VI alpha 3 chain)
- RPL14 (ribosomal protein L14)
- SIPA1L1 (signal induced proliferation associated 1 like 1)
- HNRNPU (heterogeneous nuclear ribonucleoprotein U)
- PGK1 (phosphoglycerate kinase 1)
- KMT2E (lysine methyltransferase 2E (inactive))
- INTS6 (integrator complex subunit 6)
- BPTF (bromodomain PHD finger transcription factor)
- WSB1 (WD repeat and SOCS box containing 1)
- SDC4 (syndecan 4)
- SQSTM1 (sequestosome 1)
- ARL6IP1 (ARL6 interacting reticulophagy regulator 1)
- ATRX (ATRX chromatin remodeler)
- PRELID2 (PRELI domain containing 2)
- TXNIP (thioredoxin interacting protein)
- INHBA (inhibin subunit beta A)
- ANLN (anillin, actin binding protein)
- SPTAN1 (spectrin alpha, non-erythrocytic 1)
- EIF2S3 (eukaryotic translation initiation factor 2 subunit gamma)
- ARRDC3 (arrestin domain containing 3)
- PPP1R15A (protein phosphatase 1 regulatory subunit 15A)
- TRPM7 (transient receptor potential cation channel subfamily M member 7)
- SLC2A3 (solute carrier family 2 member 3)
- KDM2A (lysine demethylase 2A)
- YEATS2 (YEATS domain containing 2)
- RPS3 (ribosomal protein S3)
- CDK13 (cyclin dependent kinase 13)
- TNRC6B (trinucleotide repeat containing adaptor 6B)
- ERRFI1 (ERBB receptor feedback inhibitor 1)
- KDM3A (lysine demethylase 3A)
- YTHDC1 (YTH N6-methyladenosine RNA binding protein C1)
- BASP1 (brain abundant membrane attached signal protein 1)
- FNIP1 (folliculin interacting protein 1)
- APP (amyloid beta precursor protein)
- PDIA3 (protein disulfide isomerase family A member 3)
- MAGI2 (membrane associated guanylate kinase, WW and PDZ domain containing 2)
- TFPI2 (tissue factor pathway inhibitor 2)
- SET (SET nuclear proto-oncogene)
- RALGAPA2 (Ral GTPase activating protein catalytic subunit alpha 2)
- BTG1 (BTG anti-proliferation factor 1)
- ARFGEF3 (ARFGEF family member 3)
- JMJD1C (jumonji domain containing 1C)
- HERC4 (HECT and RLD domain containing E3 ubiquitin protein ligase 4)
- MTR (5-methyltetrahydrofolate-homocysteine methyltransferase)
- LAMP2 (lysosome associated membrane protein 2)
- SDCBP (syndecan binding protein)
- GDF15 (growth differentiation factor 15)
- FBXL7 (F-box and leucine rich repeat protein 7)
- TM4SF1 (transmembrane 4 L six family member 1)
- CEP170 (centrosomal protein 170)
- PTPN14 (protein tyrosine phosphatase non-receptor type 14)
- CEP250 (centrosomal protein 250)
- IGF2BP3 (insulin like growth factor 2 mRNA binding protein 3)
- EGFR (epidermal growth factor receptor)

Decreased expression (100):
FRMD4A, GAPDH, FTH1, IGFBP3, TMSB10, VCL, FTL, EGR1, MARCKS, C3, TPM4, FN1, MYH9, ICAM1, RTN4, TIMP2, LOC112694756, RPL35A, ACTG1, IQCJ-SCHIP1, TPM1, CTSD, MSN, FNDC3B, PALLD,
RPLP1, POTEF, IFIT3, RPS19, ITGB1, NAV1, COL1A1, CADM1, MAML2, EXT1, ABCA1, TNNC1, CALD1, PLPP6, B2M, IFITM3, IFI6, ZMYND8, IL1RAPL1, IFIT2, CITED2, IER3, HSP90AA1, RPL28, HLA-B,
FOSL1, DLG1, PKM, RAB7A, THBS1, STAT1, QKI, PSD3, RIGI, RPS6, TAPBP, ADAM12, SCD, ZNFX1, DCBLD2, PFN1, COL7A1, PHLDB2, CCNL1, MYOF, ARPC2, UGCG, VDAC1, CLIC4, LGALS3BP,
ZMIZ1, CYB5R3, ACTN1, ISG15, GNB1, MX1, SPARC, SLC35F3, AGAP1, BRD4, RPS23, ATP5F1B, HMGB1, RRBP1, POLR2A, TGFBI, LIMA1, HMGA1, TBK1, NFKBIZ, CST3, SLC22A4, BCAS3, SRSF11, GLIPR1
